Organism: Homo sapiens
Source: Enrichr library RummaGEO DrugPerturbations 2025
Set type: genes differentially expressed after treatment with a drug or compound
Resource: https://rummageo.com/

Up-regulated or higher (1223):
CHST6, SYT12, ABCA12, ANKRA2, SPANXD, AEN, TXLNB, SMAD5, SLC61A1, NOTCH1, CNPY2, HDAC11, DPH1, ISCU, GABRA5, KPNA1, LDLRAD4, ATP1B1, ATOSB, PTPN14, ITGB1, TGFB1I1, TTC12, BIRC2, ITPRIPL2,
TNFSF4, TTC5, ELOVL3, DAPK1, USP15, TIPARP, PAX9, MAGEA6, HAPLN3, CCSER2, NCALD, TTF2, SEC14L2, SOCS1, GSK3B, TDO2, SLFN5, PLXNA1, SOCS3, FUCA1, MAGEA1, TTC7B, ANKRD30A, HAO2, SLC29A3,
VWCE, CDC42BPB, MUC2, ADA, LOC102724428, SH3BP2, ZNF561, MMAA, SV2A, KCNC4, E2F7, AKR1C3, FRMPD2, CST3, STEAP2, TRPV2, FBXW7, MAP9, ATF3, MANEA, C8orf88, RCN1, HHLA2, IKZF3, MAP2K4,
FAM133A, PCDH10, SLFN13, CASP10, DMRT2, CILK1, TTYH2, DSE, ALDH2, GCNT1, ZNF518B, SOX9, FKBP10, ADGRE1, CCNI2, TMEM185B, GFUS, ATP6V0D1, NDRG2, ZXDA, DEPP1, TGFA, SLC24A1, SORCS2, MAPKBP1,
NGRN, TEKT4, CASTOR2, SESN2, ZC3H12D, ZNF786, ZNF219, ZNF701, DMD, SLAMF1, PCDHB3, VRK2, VASH1, CHRNB1, F2R, KDM4C, PPP4R3C, CHDH, KMT2D, VPS53, CD80, TBPL1, RABL2B, INKA2, TMEM114,
WDR81, LCE1E, PHYHD1, MPP2, RHOQ, TGIF2LX, TAB3, NTPCR, TMEM229B, YPEL3, EHD3, HIC1, ZNF440, PCDH18, GSPT2, PREPL, FHIP1A, BCL2L14, CD59, ARMCX2, MON2, DUSP4, SMIM3, ENPP2, PTPRM,
MAP3K12, CCDC152, PEX5L, MEI4, PTGS2, NUS1, WDR5B, OAS3, DUSP2, HTR2C, PTPRS, LRCH2, CD86, HDGFL3, EBI3, CD274, MBOAT2, RHPN1, SAXO6, ANO3, ADGRL1, FBXO22, PWWP3B, PLA2G4C, TBK1,
SLC35D2, ARHGAP31, ZNF613, PHLDA3, TYRP1, NTRK2, RBM19, MT2A, EZHIP, PLCXD2, EPS8, TGM4, SLC26A7, PLPP6, POU2F3, LGALS9C, DNAAF9, MICAL1, IRF9, GOLGB1, PIGR, CDC40, CASK, PIDD1, PLAAT4,
KIAA1671, CASP1, ORMDL3, CLCN7, USF3, CIPC, NCEH1, BCL2A1, SLC38A1, TLR8, BEX3, HIVEP1, MAGEE2, ELAVL2, KCNQ1, BEND4, NCKAP5L, DUSP5, ZNF641, AKAP10, CRTAC1, SASH1, DZIP3, JUN, C1RL,
A4GALT, DTX3L, PNPLA4, PAFAH1B1, STAC3, MALRD1, RAB11FIP2, KLC3, PPP1R9B, DNAI3, ATG13, DRAM1, RAB13, IL1R1, VCX3A, HNRNPLL, ANXA4, FLRT3, ZNF506, STXBP5, SOHLH1, RND3, ALPK1, CASR, PXYLP1,
MAP1B, CLDN16, PLEKHG3, AREL1, FDXR, SLCO2B1, SLC35A5, HAAO, NAP1L2, ZFYVE1, EPG5, CNKSR3, AFAP1L2, ACTN1, PRR20E, MGLL, IFI27, BAZ1A, ZNF28, CARMIL1, SLC2A2, PCDHGA5, GLIS1, RANBP10, RETSAT,
ELAC2, UGT1A8, SESN3, HERC5, HACD4, LIG4, RASGRF1, CNGB1, KALRN, PADI2, SLC27A1, ACSS3, ARMC5, KPLCE, CBLN2, ANO10, ITGA5, CALHM1, SOCS4, WARS1, ZNFX1, MINPP1, SBF2, DDR1, DCAF8L1,
PAQR7, PAPOLG, NUB1, BEX2, TENT5A, DGKI, RPS27L, CCL4, ANKFN1, BLOC1S2, FUT4, SORT1, VPS35L, CXXC4, FIG4, TCEANC, XIRP2, DHX36, ABTB1, PRICKLE2, ZNF79, SLC30A1, PTK2B, AKIP1, HECTD3,
IPCEF1, MED23, TIMMDC1, SPRR2F, PCDHGA3, ZNF717, DUSP10, IL7, TGOLN2, LZTS1, CYS1, KRABD5, PCNX3, ITGA1, PTPRJ, IFIH1, OASL, PRKAB1, CCND2, PRR13, RALGAPA1, IFIT3, NIBAN1, TRIM3, PCDHB6,
ZNF629, KLRC4-KLRK1, SNX33, NLRP5, FBXO44, PDLIM5, ADRB2, LAMP5, ZNF525, PGM2L1, MARCHF8, BCL9, GNA14, MMP16, S100A11, WDR19, SEMA4G, TTC39B, IFIT5, VASH2, NCF2, MYH10, MYO3B, RB1, KLF8,
CDC42SE1, GFM1, TOM1L2, ZBTB47, SSH1, GHR, VNN2, ACADSB, AJAP1, HSPA1B, SLC27A4, CNOT12, ZNF626, MAP2K6, CYB561A3, DTX4, TLN1, NEDD4L, BMF, FSCN1, HELB, PLXNB3, PRKAB2, COMMD2, HID1,
DOP1A, UBE2W, ZNF616, ZNF611, MARVELD2, C11orf96, EMILIN2, TRIM35, RASSF4, ZNF503, CSF1, AAK1, COLEC10, ACHE, PCYT1A, DNAJB5, SPIRE1, LUZP4, FMNL3, TMEM119, GRIA3, KRTAP6-1, ACADVL, PSEN1, LAMP1,
BATF2, PLEKHG6, ITGB8, CRYZ, RCBTB1, PPM1D, SERPINB5, KCNN4, EPSTI1, CALCRL, ATG2A, IKBKB, ARSD, FAM90A24, AFDN, HTR1B, HLA-DMB, ZNF682, LRP3, NEBL, CNTNAP4, ADRA2A, PRKCZ, CUL9, ZNRF1,
ABCD2, MAGEA9B, LTBP3, SLC12A7, NUTM2D, DRAXIN, MAP3K14, MYO1E, SHF, UBR1, CYB5R2, SEMA4B, NUTM2A, TP53, CDC42BPA, CCDC50, KIF3A, NACC2, DNMT3A, NFKB2, FATE1, GXYLT1, MAGEA9, JUP, VCAN,
VPS33A, BAZ2A, PRKD2, SPRED2, MERTK, ZNF638, PDCD1LG2, CSRNP2, ZNF35, MAGEC2, DDX3X, GPHN, KLLN, C14orf132, PIP4K2C, ZNF385A, RASGRP2, IRF1, ZNF267, RIMBP2, F5, LATS1, P2RX4, SCO2, ZNF81,
GPR137B, CLCA2, IRAK4, SERTAD1, ZNF18, UNC13A, GBP1, ACAA1, ZNF697, REV3L, CPEB4, SMIM38, HS3ST1, CLN5, TGFBI, SMAD3, IGFBP4, IGF2R, NECAB1, OTUD4, ACER2, TP53INP1, PNMA1, ANK1, DGKA,
ZNF112, PRLR, ASB2, SYNE1, SEMA4C, BACE1, FAM120B, LZTR1, SPRYD4, GABRA3, IFFO1, NUPR1, CBX6, MBD6, KLF7, SEPHS2, PTPRU, SENP5, VANGL2, SPATA18, DYRK1B, OR51B4, AHRR, INPP1, IP6K2,
PRKCSH, ANKRD52, TRIM21, KL, RYK, CSAG3, HIF1AN, MYO6, CFAP47, HSPH1, SEMA3F, HR, PLSCR3, GLIS2, BAX, SSX2, SCD5, SOD2, SPANXN4, BCAR1, RGS16, TP53I3, ZNF600, RASGRP1, SLC4A3,
CTSO, LARP4, TNNC1, TUSC2, KIAA1217, CTTN, PTMS, RFTN1, KANSL1L, FBXO32, CD44, NT5DC1, ACAP2, KIFAP3, PCGF2, SMARCA1, BCL2L1, PBXIP1, SIDT1, CFL2, HEXIM1, ILDR1, AQP9, BRSK1, ABCG4,
GABRG2, TFDP2, CD40, ZNF845, AXL, HNRNPC, LGALS3BP, MAP3K5, CHST7, MARCO, BORCS5, SPIC, PPFIBP1, CAMSAP3, SHFL, ZBTB4, ZEB2, RRAGA, IDS, GPR153, NFKBIZ, SMTN, MTURN, NDST4, SOX5,
AHNAK, DNAJA1, ARMC8, MECP2, FAT4, IRGQ, MRGPRE, CCNJ, DCHS2, FOXO3, RASA2, NADSYN1, C9orf85, EMX1, MGAM, ECHDC2, ARHGEF28, ZC3H12C, STAT6, MAGEA3, DHX58, DPH3, CD276, RAB34, TRAF1,
ZNF43, ZNF658, ZBTB20, RNF43, PRRT3, FAM9B, PPP1R14A, CYB5D1, MACC1, TRAFD1, ATP2B4, LTBP4, FRG2, CRYBG1, PHLDB2, EXPH5, FAABTP, GAK, ANKRD33B, RBMXL1, ARHGAP26, PCDHB9, DYNC1H1, SRCAP, CES5A,
HCLS1, FAT1, HBG2, KCTD11, USP43, NTN1, ADCY9, SEMA6B, WDR11, DUSP15, MFAP5, MAGEC1, ZDHHC15, SH3PXD2B, TSPAN11, TIMM22, LAG3, CRIM1, NBEA, ARF3, ANKRD42, HOMER3, C1D, PRDM1, KMT5B,
RALGAPB, PSTPIP2, PLAAT3, TARS3, CFLAR, ELF3, TMEM106B, MYO1A, LCE1C, DERA, PLCB1, ADI1, SPINK6, SEC14L3, ZNF197, RBL2, SGMS1, PDE4B, MDGA1, LRP10, CPNE8, TLE4, TSKU, TM7SF3, SNX19,
HNF1B, SARM1, GORAB, PRRG4, RAB38, ZNF785, STAT5A, ZNF532, IER5, MCL1, CEP120, FASN, NBR1, ICE1, TEX9, AGRN, FGF13, CLVS2, ZNF816, CHD3, SLC12A3, GFM2, DCAF8, COX11, FAM90A23,
ZBED1, CTC1, ST6GALNAC5, SGCB, MUC5AC, MINK1, CCR7, SNX18, ZNF175, ANKK1, UTS2R, KCNMB1, EVC, PLXNB2, ASCC3, SNN, BAZ2B, ZNF90, CCL15, BTBD9, ZNF322, NUDT16, TRIM62, ZNF211, ZFYVE26,
SLITRK5, ACOX1, CIRBP, TIMP1, PTK7, DKK2, LCE1B, FASTKD5, ZUP1, GBP5, PIKFYVE, SULF2, ULK1, MNDA, TCEA3, DYNLT3, ZNF746, CSAG1, PLEKHM1, BACE2, EHBP1, EYS, POLR1A, ZNF208, NCKAP5,
ESRRB, ARAP1, IGSF3, IFIT2, SGSM2, PHLPP2, CTSZ, CCL3, PLXNB1, JAK2, DDX60, MAGED1, ZBTB24, APOL6, BTBD19, TRIM8, SSX2B, RUBCN, PITPNA, SAMD9, ZNF808, MRTFA, MED4, TNFSF9, PCDHA4,
XPC, TMEM140, VPS37B, TSPAN1, FLVCR2, ABTB2, LPL, TANGO2, TRIAP1, KCNK5, CACNA1E, GPRASP2, MARVELD1, MORC4, MARCOL, KCNIP2, APOL1, MGST3, LDB2, MXD4, ZNF880, TMEM175, SAMD12, DBR1, ZNF614,
BBOX1, PARD3B, ARRB1, DQX1, ZNF484, SPIN3, MAFB, NOL4, POLR2A, SLC2A13, C6orf120, CAPN2, TMEM178B, MDM2, SHROOM3, TENM3, PCDHB5, ZNF772, MICALL1, RIOX1, IFI6, PARP9, CORO1B, KIF5A, EIF5,
CCDC184, GPR132, MAPRE3, LRP6, TLR7, FAT2, TRIM6-TRIM34, PLA1A, GCH1, ITGB7, LRRC49, SOX13, NFKBIA, PHKG2, KCNN3, ZNF766, CYP26B1, ZNF224, CYRIA, CTNND1, ZNF160, PHF1, HLA-DMA, ATXN3, ABCC5,
ATP2C1, EVC2, PML, NOL6, TIGAR, RPL22L1, MACO1, ELOA, CEMIP2, PLPP3, ANXA8L1, GRAMD1B, SRSF8, SACK1H, PLEKHG5, USP54, ZIM3, PRDM11, CNTN5, CTSA, CDPF1, PCGF3, EMP2, XRN1, ROBO1,
KCTD1, PGF, HERC6, RTP1, OXTR, CCL3L1, ZSWIM8, SCAF1, FHL2, GBP4, ANTXR2, SYN1, EIF4G2, ZNF711, SCGB1D1, LLGL1, MAB21L1, APBA3, TTLL7, GLDC, TMEM168, LY6D, TMTC3, TRIM71, FBXO9,
H3C7, MAGEB6, GOPC, BRMS1L, ACADS, GRK3, C21orf91, ADCY6, SOS1, TBX15, TAX1BP3, HS6ST3, ZMAT3, JADE2, PARP12, THNSL2, PBX3, NECAP2, TRIM55, LRIG3, SELENOM, ITM2B, ZNF480, PYGB, ZNF736,
SHC1, IRX5, FXR2, RRM2B, GLS2, NLRP2, RB1CC1, C1QB, CST4, MAP3K4, CCDC57, GALNT15, TRIM22, STAT1, ERCC6, IRF5, UBASH3B, BPIFB4, ZC3H12A, SMCR8, CLUH, NCKAP1L, ANO5, TSHZ2, ZG16B,
SMARCD1, TNFAIP2, TRIM38, PLOD2, TRIM13, EPHA3, ARHGEF11, KATNIP, PCDH20, TESPA1, SPANXA2, BNIP5, PTN, PSME2, TSPYL1, MTCL2, NAB2, ISLR2, RHBDD2, MOCS1, PRL, EPHX2, LRRC41, IL1B, RTN1,
IER3, COL5A1, PI15, PAGE2, SEPTIN1, RNF19B, TEP1, DCUN1D1, RIC1, TECPR2, CSNK1G1, SESN1, TCAIM, NATD1, CDC37L1, ARHGAP9, KRTAP17-1, LRRC1, CCL22, AHCYL2, AIM2, PIK3R3, DHRS2, CCND1, LIMA1,
LCE1F, TOB1, ARHGEF3, BCL9L, ABCA3, ASPH, OCRL, CYLD, EGFL6, TMT1A, OR2V1, GCNT3, PAGE5, ANKRD50, ADAM23, FLG, IFT38, TP53INP2, HFE, RAP2B, FBN1, PKDCC, CHIC1, HES2, ZNF761,
PYHIN1, ATL1, TRANK1, GSN, BIRC3, ZBTB7B, ZBTB38, SSX1, UPB1, TUSC3, DCUN1D3, AARS2, ZNF254, RSPH3, ZNF486, GRN, CTSH, CHRM3, MED19, UTS2B, OSTM1, PRSS55, MOB3B, PCDHGB4, PNKD,
UTS2, DENND2B, FOXO3B, DACT1, MFSD1, PCMTD1, GPRC5C, DCBLD1, HOOK1, LIN7A, ROBO2, NANOS1, ZNF649, ZNF281, MFGE8, KDM5B, SDC4, STAT2, HMCES, CFH, HSPA1A, ZNF83, KDM6B, FNIP2, CKAP4,
SERPINB10, ADGRF4, NETO2, FCRLA, CPXM1, CYP4F2, SPANXB1, GADD45A, GBP6, DBN1, IFNG, KLHDC7A, NOL4L, RASSF6, GAD1, CAVIN2, GALM, ZNF615, LGALS9, FCHO2, MREG, NRXN2, PLK3, SRC, ITGAM,
TTC14, STING1, EPHB1, IL21R, WNT4, CD226, FAM169A, MOB1B, GNS, MTA2, CALCOCO1, SLC5A6, FAM90A12, MVP, IL23A, KCNMA1, SYK, TSPYL4, MYRF, IL27, NCAPG, CD38, SPINT1, LMNA, FSTL5,
EMC10, GAS6, MYH7, EOMES, PLSCR1, GDF11, SWT1, GTF3C1, ICAM1, TMEM176B, ZNF214, IL4I1, KBTBD8, TNFAIP3, MYO5A, HIGD1A, RIPK1, DDB2, ENG, STEAP3, MAGEA12, FOXC1, ST3GAL6, KIF1C, ATMIN,
INTS6, PCDHB10, BEX4, GDPD5, TMEM127, LRRK2, CREBL2, IPO13, BTG2, PARP14, KLF9, IL2RA, ZNF490, SCO1, SOCS2, SLC35F6, ATOSA, QPRT, USP47, HDGFL1, PLK2, LIPN, MARCKS

Down-regulated or lower (1660):
EPB41L4B, RRM2, STK17A, CDK5R1, MOXD1, AXIN1, EIF4A3, SESTD1, HDAC1, NRCAM, NCAPD3, DENND1A, PAICS, TBL2, ZNRF3, TUT4, YPEL2, SDR39U1, OTULIN, CDT1, PDXK, BASP1, BZW2, PRXL2C, RBBP8,
USP48, TIMELESS, USP1, VCL, ZNF680, TLK1, SLC25A24, TTC7A, STRN4, FAM111B, DEK, KHDC1, WDR36, CDK5RAP2, MIB1, G3BP1, PARP1, LHX2, LNPK, RAB33B, SEPTIN3, BCL2L12, ZFYVE9, SLC2A4RG, NT5DC2,
PWWP2B, UHRF1, PPIP5K2, FJX1, TMEM79, TXNRD1, CCDC88C, VDAC1, SLC7A1, ROCK2, SEC14L1, PTPRCAP, NECTIN1, HMGN3, WDR76, DDX11, TOP2A, PIEZO1, MSTO1, EEIG1, SEPHS1, ANLN, CDK1, IFT25, NIPA1,
RBPMS2, SEC24D, SPON2, SSH2, HP1BP3, CXXC1, SMPD4, NCAPG2, EFCAB9, TFPI2, NCAPH, SLC7A8, ENTPD1, HJURP, SLC43A1, GUSB, SAMSN1, ZW10, GRAMD1C, MRPL48, RNF144A, HACL2, CKS1B, HNRNPH3, ANKMY1,
PGK1, N4BP3, DHCR24, IKZF1, SLC25A25, BRIP1, CCDC18, SLC17A9, ITGA4, RBM15, SLC37A4, CCDC150, H6PD, CENPE, PLEKHA2, ANKS6, ERCC6L, OARD1, ALOX5AP, RBBP4, ZBTB10, ST3GAL1, UCHL5, WDFY4, NOLC1,
STK40, RFLNB, CNOT7, ODF2, DARS2, RASA4, MKI67, PARM1, FAM78A, FBXO41, MAP3K13, SECISBP2, RECQL4, PRC1, RNPS1, PITPNM2, SPAG5, CTSV, LARP1B, FAM120AOS, STK17B, SLPI, STMN1, TNFRSF1B, FARP1,
SCML1, YBX3, PBX4, HMGB2, CKLF, MZB1, SND1, TRAIP, LRP11, CBFA2T3, YME1L1, FADS2, UMAD1, CDK13, KIF2C, PRSS2, CD22, MSANTD3, RIN3, BCAT2, POLE, TMC8, DTYMK, KIF14, CLCN4,
NDC1, SLC35F2, DIAPH1, ADAM9, SLAMF6, RP9, GALE, NSUN5, SRSF10, KIF18B, CHEK1, BAG3, HNRNPA2B1, ABLIM1, FMNL2, GLE1, KCNMB3, GSDME, SHCBP1, BAIAP2, VRK1, LRBA, RHNO1, SMC3, NMT2,
ETV5, TOPBP1, TEX10, ETV4, TARBP1, HPCAL1, PXMP2, LDAH, TTLL4, RPS6KA3, STK38L, KBTBD2, CDK2, SPCS2, KLF3, H2BC13, EDRF1, MELK, GTF3C4, SGCE, TRAF5, OSBPL11, MNX1, MRPS27, GIMAP7,
TMCO6, ARHGAP19, HSPA5, DPY19L1, DGKD, RTN3, CCNB2, ZNF670, AMZ1, RCC1, ARL4C, TCERG1, ATAD3A, TMX3, SYDE2, FN3KRP, CKAP2, RAPGEF1, CENPP, PLXNC1, MAP3K21, POLK, PHGDH, ADAM10, PLEKHH3,
NDUFAB1, ARHGEF39, RIMKLA, ZNF367, PLK1, LRRFIP2, SUSD3, CD99, PSPH, LILRB1, ATP8A1, TOP2B, PIEZO2, HMGXB4, MYEOV, ALDH5A1, UBTD2, PRKCE, RAD18, CDKN3, EFNA5, IFNGR1, ITGB3, HAUS1, SLC19A1,
UBE4B, CHAMP1, CPSF1, MTHFD1, JPT2, NUP93, RMI2, ERICH3, RHOBTB2, RFC2, RBAK-RBAKDN, DHRS13, ANKZF1, CENPX, RFWD3, TROAP, NIPAL1, HDAC9, RXRA, AUH, POLD3, GLCCI1, USP13, AUNIP, SCML2,
SNX8, SEC61G, YARS1, SLC30A5, TTK, SEPTIN7, AGMAT, CWF19L1, GALK2, PCM1, NEIL3, APOBEC3B, ATXN1, SLC2A1, CCNE2, BRCA2, NRAS, NASP, NT5C3A, GZMK, FARS2, PLCG2, C21orf58, SNRPA, WWC3,
LYPD6B, ASF1B, MAZ, SLC5A3, CR1, PRPF4, REEP4, TAF4B, EPAS1, LRP12, NT5E, SHISA3, AGPAT3, CD109, BNIP3, ARID3B, RBM14-RBM4, SLC31A1, CDCA5, KIAA1958, GJD3, METTL4, COL4A4, ARMC6, TGFBR3,
RNGTT, INHBE, NSMCE3, ZWILCH, SNX9, RACGAP1, CENPI, POT1, POGLUT3, DHDDS, SELL, RBFA, CHST10, XYLT1, SLC44A2, RCC2, PANK3, LRRC26, PRKCH, PPP2R3B, UGCG, BOLA3, TACC3, TRAM2, LDHA,
PSMG2, DPCD, CAAP1, LSM4, INTS13, RC3H2, CABLES1, NOC3L, TDP1, PSPC1, EXOC4, ECPAS, SAE1, DNAJC9, MTUS1, BCAR3, ZNF10, CUTC, SGO2, MYBL2, ASCL1, HNRNPR, MAP4K4, FAM161A, IL18R1,
PI4K2B, SRMS, SRSF7, KIF18A, ZBED4, RRAGD, NUP85, AURKA, KANSL1, PLK4, PPP1R26, TUBG1, TRMU, NPC1, CKAP5, UBE2T, CDC25A, ATP2A2, G2E3, CENPU, TRIB2, FBXO43, SMCHD1, KCNA3, ITPR1,
MMUT, RAD54L, MVK, MTHFD2, LIN54, ARHGAP33, SLC35F3, NUP133, MPV17, EWSR1, GARS1, HMX3, SHMT2, CCNB1, SLAIN1, MVD, CHST2, UBE2D2, ASAP1, HTRA1, TMEM38B, COG4, ING5, GGA2, PFKP,
MXD3, SNRPB, DNPH1, TUBA4A, EML4, RASA3, DNAJC5, DCAF1, HNRNPL, FASN, HMMR, ACY1, TBC1D9, NOP58, NAA25, H3C7, CDKN2D, GOLT1B, PSMD11, GSR, ABCC4, THOC3, CLMB, CCDC141, HAUS2,
TOX2, SH2D3C, HMGB1, CDC6, CPPED1, SPC24, DHCR7, DYM, SLC25A42, RFC4, BLM, MEX3C, SUPT16H, MTREX, SLC71A2, E2F2, MYC, LRRC8C, IL7R, FCF1, PAGR1, TES, COL4A3, LRRC59, SCD,
IRF8, FANCC, CDCA8, FDFT1, DNASE1L3, PRDM13, SLC39A8, E2F8, KCNQ5, SLC38A1, TBXT, DCP2, METAP1, SELENOI, SGSM3, TRA2A, RAB3D, MLLT10, TLR10, BUB3, RGS19, FOXRED2, TTC13, TARS1, HOMER1,
ZMYM3, UNC13B, INTS10, ZNF296, CHD1L, KIF20A, SORBS2, FEN1, COASY, TMEM97, TNKS, ANKRD13A, SPIN4, EGLN1, CKAP2L, SCPEP1, RAVER2, MIMS1, ETS1, AP3D1, SURF4, PPIH, LMBRD2, VWA1, RPS4Y1,
GAPVD1, IL32, MIOS, TMEM245, CD47, WDHD1, SLC9A9, HMGCS1, PDE3B, DAZAP1, PDE1C, STRBP, AACS, TTC39C, PABPN1, PIBF1, POLR3D, ADAP2, LPP, MBTD1, SH3PXD2A, NUP210, PRMT1, LMBRD1, NME8,
SLC7A5, VLDLR, ZNF714, SNRPA1, CHI3L2, EDEM3, PPIF, FZR1, H2BC4, ITGB2, PGPEP1, FOXO1, PKMYT1, PMS1, NETO1, EHMT1, HPS3, PRKD3, ADGRV1, CCL2, JAK1, PRKRA, UNC13C, HSPA13, PPM1L,
RNF130, CENPO, MRPS35, PTK2, BID, CENPN, RRP1B, HMGN1, CCDC138, CENPM, IL16, GNL2, P2RY1, ANP32B, CHAF1A, SNRNP70, KCTD9, DDX41, TRIP13, DERL3, C5, PRIM2, ZWINT, HELLS, ACSL3,
MAP3K8, RALGPS2, IRF7, LRIG1, MTHFD1L, FBP1, PTDSS1, KMT5A, MAD2L1, HADH, ARHGAP15, BCAT1, TIMM13, ERC1, PDS5A, C18orf54, CARD11, IGF2BP3, SLC25A40, PLEKHA4, RPA3, KIFC1, FANCA, DPP4, LRR1,
EPB41, MMRN1, KIF24, TWSG1, TAPT1, DBNDD1, DDX46, H2BC14, ZFAT, NAE1, MORF4L2, NVL, TNFRSF11A, GFOD1, ADD3, TMEM268, FOXM1, SACK1D, CBX3, TMEM135, APBB1, QPCTL, H2BC15, WEE1, CDCA7L,
ABCB10, LMNB2, AKT3, HSD17B4, AKAP8, DIAPH2, ELOVL7, UBE2K, HERC1, INTS1, PPFIA3, CAND1, CDC25B, MYLIP, ANKRD28, H2BC5, HSBP1L1, CRLF3, KIF15, CALU, IAH1, SYVN1, GALNT12, ARHGEF18, AARS1,
PHF13, CAMK4, CEP41, TUBB4B, SLC43A3, SH3D19, SUGP2, TBL1XR1, GPCPD1, BORA, HMGB3, IRAK1, ARHGEF7, ZNF850, H2BC18, MCUR1, CUL4A, NEK2, SCMH1, PTAFR, MACIR, SYNC, UBE2E1, STXBP1, CHRAC1,
FAM216A, FGD2, ANAPC1, DDX3Y, SERPINB6, RAD51AP1, MAD2L2, MYO1F, SEH1L, DCLRE1C, SEL1L3, TUBA1B, CDK14, ARHGAP18, LRRC20, TFRC, FPGS, DEPDC1B, CENPL, EIF2AK1, MYBL1, SNU13, TEDC2, SFTPA2, RAB31,
SF3B1, VAV2, SLC25A15, COLGALT1, SLC39A7, PROC, NT5C1A, NLE1, INSIG1, JHY, SGO1, LGALS3, IMPA2, INTS7, ADISSP, OCLN, LIPE, CYRIB, JAG1, MTFR1, RGS1, RBM26, AP3S1, GSTT1, ASNS,
NANS, H2BC9, COTL1, MCM4, RAD51B, DMXL1, ENO1, TMEM243, TIAM2, AP4B1, TCF7L1, NUCB2, H2BC26, ZNF395, TBC1D10C, DHX32, CSNK2A3, TTLL10, TOX, ZDHHC2, ORC6, FAR1, TONSL, CORO7-PAM16, AGTPBP1,
SSTR3, CARMIL2, CCNA2, SLC9D1, GINS1, PIK3AP1, XRCC2, VGLL4, SUN2, SKA1, GAS2L3, DHFR, HSP90B1, ITPRIPL1, GAS2, DPEP3, KIF23, HDIP1, HUS1, CPAP, RIC8B, PPP3CC, CANX, NCAPH2, WWOX,
NUF2, IRAK3, XRCC3, LEF1, PWP2, NTAQ1, CIP2A, EVL, HSH2D, CABIN1, DMXL2, PPP1R16B, LRRC58, TMTC4, PTPN2, INSIG2, KCNC3, KIF4A, TAF6, KLHL21, FGFR1OP2, RAI1, BUD13, ROCK1, TAGAP,
UAP1L1, DNHD1, MSMO1, MANF, GPNMB, KIF13A, SMARCC1, TANC1, ARHGEF4, NUSAP1, DOCK2, CD300A, DNAJC3, GMNN, PFKFB4, MYO1D, KLHL2, MCTP1, HDAC7, DEF8, STIM1, CDC7, RNASE1, HTR3A, SPART,
PLTP, CAV1, SPARC, CHSY1, VKORC1L1, ITGB3BP, EME1, ATRX, QSOX2, CCDC74A, CHPT1, H2BC11, RUMY1, DNMBP, MGAT5, GPR160, RAD51, NFIL3, KISS1R, HYLS1, STAG2, MCM5, FABP5, HCK, PRR11,
STARD13, RRM1, AURKB, ACVR1B, TGFBR2, FLT1, NUDCD2, TMSB4Y, ACSS2, CEP55, LGMN, THEMIS2, PCBP3, PCCA, SEPTIN2, NUP155, FKBP1A, PDIK1L, SERPINA9, AMOT, PTPN7, TRIB3, TFDP1, DPM2, KPNA2,
KNL1, ARL6IP6, ANKRD11, MCMBP, CLSPN, SLC1A5, APAF1, KCTD12, ARHGAP9, FANCD2, RABGGTB, LIN9, RAVER1, RAB27A, LRRFIP1, LRRCC1, TICRR, CYB5B, ASPM, SLC35D4, ARMC1, CFAP20, SLC39A14, UAP1, GAS7,
MIS18A, PCYT2, PHTF2, TPX2, PAQR8, MPHOSPH9, DDX55, ALDH18A1, MMS22L, ANKRD27, CENPH, CABP1, TMEM209, IRF2BP2, INPP5D, LONP1, MED13L, CTNNAL1, DHX15, SLF1, TBC1D12, CISD3, KIAA0319L, BLK, ANAPC5,
RBM38, YWHAB, GGCT, PHACTR1, NPHP4, TMEM154, BANK1, FNBP1, ANAPC15, LAMA4, BRI3BP, CDKN2C, VTA1, PTPN13, AUP1, PIF1, TLR6, ZNF22, IPO9, SKA3, CCNF, MCM7, ACSS1, SLC12A8, ZDHHC20,
TTLL12, LUC7L2, GPSM2, FNDC10, MGMT, RPN2, MAP3K20, UBE2V2, PDIA4, IFI30, COL9A3, KLHL13, CDCA2, PRIM1, TCF7L2, ELAPOR2, TNFRSF10A, MEF2A, RTN4, BLMH, HAUS8, DSG2, SLC25A10, EXOSC9, OTULINL,
SNRPD2, SLC1A4, RNASET2, PLP2, OPN3, FLII, ASAH1, PALS2, BLTP3B, GPR157, CCR6, PDIA6, PALD1, CCDC34, LIMD1, FBXO34, KNTC1, POGLUT2, GALNT10, LBR, H2AZ2, USP37, NUDT8, H2AX, RABL6,
CREB5, LDLRAD3, RUBCNL, MYB, MTDH, KYAT1, FBXO5, DTX1, CNOT6, SOAT1, CDCA3, ENTR1, RBBP7, AGPAT5, ILF3, IPO7, RAPGEF2, SFXN1, SPCS3, NAP1L1, GPER1, TMX1, C1GALT1, GLO1, BRD3,
HEY1, PDS5B, KLF12, ABCA2, COPS6, CLIC4, WDR5, H2AC11, MMS19, PPP5C, SNX30, SETBP1, XPO7, MZT1, HMGCR, PGM1, POLD2, GTF3A, CCDC110, PPP1R13L, RBMX, POLD1, SUN1, HAVCR2, PPFIA4,
PARP2, TCF19, GPT2, ALDOC, SLF2, L2HGDH, CAMK1D, RPL39L, MCUB, DDHD2, ALAD, WDR62, AUTS2, APELA, TEC, PARPBP, STAP2, IPO4, TRERF1, DNAJA3, SLC16A6, MSH5, LCK, KLHL23, FDPS,
CAMK2D, GNPNAT1, ECT2, MUSK, LPGAT1, INAVA, PLEKHA7, IARS1, HPS4, CELSR1, B4GALT1, RAP1GDS1, PSMB2, CTCF, TANK, BCL2L10, PSMG1, CARHSP1, TRRAP, CLN8, PRKAG2, U2AF2, HNRNPA3, CREB3L2, GCN1,
MLXIP, ERP44, BHLHA15, UST, SPDL1, ATP8B3, NUP160, FANCI, ZHX2, GTF2I, HDHD5, DONSON, STK39, MSR1, DIAPH3, SEC16A, NUP107, RFC5, TIAL1, FCGR2C, POU4F1, DYRK2, H1-0, LRPPRC, DSCC1,
TPD52, UBA6, MYO1G, KIF22, FANCG, CBL, BUB1, INPP5F, KDM1A, MTR, NUDCD3, GOLM1, FUT8, PLPPR2, INVS, ERAP1, HSPA4L, BUB1B, AKNA, DFFA, DMKN, GDA, ACOD1, ZNF107, UBE2E2,
GJA3, FAM114A1, SNX5, EXOSC5, TMEM106C, LY9, RAD54B, WNT10A, ASXL1, PDCD4, RNASEH2B, CHEK2, MCM3, RBL1, FIGNL1, TMEM200A, CDCA7, EXOSC8, ABL1, CNOT1, LTN1, PDCD6IP, SMC1A, FAF1, WHRN,
PPP3CA, SCAI, DBF4, NFATC2, PAPOLA, TECR, PSMC3IP, MMP1, SSRP1, U2SURP, UXT, NFATC1, HMGA1, YIPF2, NOC2L, TMEM65, ATAD2, KDM1B, UNC93B1, BARD1, AMMECR1, CYP51A1, NRM, AKAP17A, LRRC25,
CBFB, LARS1, ABHD14B, SLC25A37, UBE2J1, TMPRSS3, CRADD, CADM1, DIS3L, POC1A, PEG10, USP28, RASSF1, ZFY, GCSH, VSIG2, UBAC1, XPO1, OSTC, FIRRM, AK2, NSD2, MARCHF3, MYO18A, CEP20,
ACACB, MGAT4A, SYTL3, SLC25A2, PGAM4, TXNDC5, FAM107B, PCDHA6, PBK, ACYP1, IKZF2, LRIF1, TYMS, PRTFDC1, PPP1R3E, CDC20, LILRA2, PHF19, JSRP1, RMI1, CLEC1B, CLN6, PRDX3, PCNT, SLBP,
CDC45, ENOPH1, LRRC14B, TK1, POFUT1, NEMP2, PACSIN2, TMEM109, MACROH2A1, GGH, NDC80, TELO2, MND1, CRACR2A, UNG, RNASE6, CYREN, RAD23B, C9orf40, NRIP1, AK1, KCNAB2, RFT1, HECW2, ASS1,
MMAB, E2F3, PPY, USP9Y, NUP153, KPNB1, RIOK3, ACP5, GINS3, CASP8AP2, DCK, RANBP1, PMS2, FKBP11, CREBZF, ZCCHC14, GRPEL2, IDH3A, RNF125, CCDC69, ZGRF1, HS2ST1, MCM8, PDPK1, UIMC1,
VHL, FAM76B, ZBED2, EIF1AY, PIGA, INPP5A, SCCPDH, SH3GLB2, NIPSNAP3A, TPP2, IPO5, ARPC5L, GNPAT, SRSF3, MRRF, STC2, BRCA1, ERLIN1, HENMT1, ALPK2, LAX1, PAQR4, PRSS58, PPP1R3G, UBA2,
TEX30, THADA, SLC39A10, LRRC8A, KCTD20, JCHAIN, SNRNP48, CEP192, NCAPG, CR2, B3GNT7, BAZ1B, IL5RA, SIPA1L1, ANP32E, UPF2, RAB14, DTL, E2F1, DNMT1, RPUSD1, CASP8, WRN, IL10, SPRED1,
ESCO2, PTCH1, GMDS, DUT, POLA1, CHAF1B, EYA1, UBE2C, RCCD1, UVRAG, GPC5, PTBP1, NCR3, ARHGEF1, TBC1D5, BIRC5, HSD17B8, TNFRSF19, CIZ1, ARHGAP11A, INTS2, RAB3B, SLC27A2, STIL, STRN,
CERS2, SCARB1, C5orf34, NRARP, DOT1L, FARSB, SLC25A17, CDC25C, POLA2, ST6GALNAC4, LDLR, UCK2, WIPF1, INCENP, CNOT10, EXO1, SMYD2, HLTF, ITPKB, MCM6, PIP4K2A, AK4, ZBTB1, LCP2, PM20D2,
RPSA2, LOC102724560, EPRS1, GIMAP6, MASTL, COQ5, ERN1, INPP5B, PHLPP1, CENPF, GRAP2, TUBGCP3, CDK6, MSH6, RNF26, RERE, CTSB, CEP152, CSNK1G2, CPSF3, CTDSPL2, FCMR, MACROD1, PSMA2, SLC26A6,
POLE3, TREM1, CHMP7, TBC1D31, PELI1, GRK2, HTR6, KLHDC4, CENPA, NUP188, DNM1L, GLG1, CHTF18, WIPI2, SMC4, SETD7, DDX39A, HMGN2, TAF15, CNTRL, PTPDC1, SMARCB1, PSAT1, C12orf76, NUP205,
OIP5, SLC16A7, JARID2, FANCM, ICA1, S100PBP, ORC3, PDE4A, NAA15, GINS2, CCDC163, MCM10, GPM6A, STARD3NL, AP1S3, ARHGAP17, ZNRF2, ACACA, FYN, HAUS5, PSMD14, EIF3B, TMPO, DBF4B, KIF11,
ZMIZ1, YWHAH, TRAM1, CGAS, CAMSAP1, BPNT2, GPR146, ERI1, MICB, SIPA1, MBD1, LMNB1, ATAD5, LPCAT1, SAPCD2, ZNF407, JMJD6, PKN3, SH2B3, SLC3A2, PPP1R3B, RAB4A, IGF1R, PUSL1, TPGS2,
SYPL1, GSTCD, GTSE1, SLC25A13, HASPIN, ZNF83, HAT1, SPTBN2, ARHGAP4, CYP2R1, TM9SF3, PRKDC, IL2RB, PRPF38B, DTHD1, C12orf75, BLTP3A, FAM111A, TBC1D25, HSD17B12, KCNMB4, TGIF2, MICOS10-NBL1, FBXO42, CHRNA6,
SEMA4D, DEPDC1, CLSTN1, H2AZ1, ARAP2, MTPAP, POLE4, HABP4, RNF138, KSR1, TIMM17A, PKM, TREML2, SKA2, ELMO1, ATRNL1, CENPK, CELF2, HNRNPD, EXOSC2, CDCA4, IRAG2, SUV39H1, RABGAP1, DLGAP5,
TBC1D14, TFAP4, FRMD4B, COL18A1, IDI1, HAGHL, FAM24B, PPIA, GALNT1, H2AC14, PLEKHH2, PALM2AKAP2, SLC45A3, TUBB, SQLE, MSH2, TERF1, MAFF, CNOT6L, AHCY, ZNF273, IER3IP1, PSD4, SLC38A5, CASP2,
D2HGDH, AVL9, RUNDC3B, JADE1, CLCN6, TMEM156, IMPDH2, GNL3, CCDC6, SYNCRIP, DYNC2I2, SRP72, DOLPP1, CUZD1, RRBP1, PYCR1, PCLAF, SMCO4, TMEM38A, WDR90, FAM3C, IGF2BP2, BRAT1, DNA2, ACBD5,
NCAPD2, RFC3, CEP85, CCSAP, PRNP, TGFBR1, NAGLU, IQGAP2, SH3RF3, SLC37A2

Gene set: GSE135030 8 V 7 FLUDARABINE HUMAN
Study: GSE135030
